Organism: Homo sapiens
Source: Enrichr library LINCS L1000 Chem Pert
Set type: genes differentially expressed after treatment with a drug or compound
Resource: https://clue.io/

Up-regulated or higher (39):
ARG2, ATF3, BCAT1, CAST, CCL4, CD55, CD9, CDKN2C, CHI3L1, CHN1, CLGN, CLU, CPE, CSRP2, CYP4B1, EGFR, FABP5, FOLR1, GRB7, KIF5C, KRT23, LHX2, MMP12, NRIP1, PHLDA1,
PKM, RPS11, S100A11, SCML1, SHC1, SOX9, STC2, TMPRSS2, TMSB15A, VDAC1, VEGFA, WNK1, XPO7, ZNF274

Down-regulated or lower (45):
ABCA8 ADA ADH1B AKAP7 AKR1B10 ALDH1A1 AP2B1 APOD APOE ATG3 CCL19 CD1E CD200 CHI3L2 CILP CLEC2B COL4A6 CRYAB CST3 FEZ1 FN1 GPRC5A HNRNPD JCHAIN KCTD12
LEFTY1 MARCKSL1 MYD88 MYH11 P2RY14 PIP PMM2 PRSS8 PSPH REG1A RUFY3 S100A14 SCGB2A2 SERPINA3 SERPINB2 SFRP1 SIRT3 SRPX SYT1 UGT2B15

Gene list: LJP007 MCF7 24H-FR-180204-0.37
